Set: CPC014 VCAP 24H-st4062971-10.0
Species: Homo sapiens
Database: Enrichr library LINCS L1000 Chem Pert
Set type: genes differentially expressed after treatment with a drug or compound
Resource: https://clue.io/

Up-regulated or higher (13):
- IQGAP1 (IQ motif containing GTPase activating protein 1)
- CHIC2 (cysteine rich hydrophobic domain 2)
- CRBN (cereblon)
- CCKAR (cholecystokinin A receptor)
- CSN3 (casein kappa)
- HEMK1 (HemK methyltransferase 1, mitochondrial release factors N(5)-glutamine)
- CREB1 (cAMP responsive element binding protein 1)
- AKT1 (AKT serine/threonine kinase 1)
- CACNA1I (calcium voltage-gated channel subunit alpha1 I)
- EP300 (EP300 lysine acetyltransferase)
- CACNG5 (calcium voltage-gated channel auxiliary subunit gamma 5)
- APOE (apolipoprotein E)
- ATP5MJ (ATP synthase membrane subunit j)

Down-regulated or lower (3):
CBFA2T2, KARS1, SPTAN1
